Organism: Rattus norvegicus
Source: Enrichr library DrugMatrix
Set type: genes differentially expressed in rat or human cells and tissues after a compound
Resource: https://ntp.niehs.nih.gov/drugmatrix/

Up-regulated or higher (309):
Acaa2, Acox1, Acta2, Actl6a, Adamts1, Adamtsl4, Adi1, Agrn, Ahcy, Aif1, Ammecr1l, Anapc2, Anp32e, Anxa1, Anxa5, Ap2m1, Apoe, Arf5, Atf3, Atp1b1, Atp5mc2, Atp5pb, Atp6v1c1, Atp6v1f, Bcap31,
Bcas2, Bex3, Bsg, Btg2, Bzw2, C1qa, C1qb, C1qbp, C1qc, Calm2, Canx, Carhsp1, Ccn2, Ccnl1, Cd74, Cdc42, Cdc50a, Cdh1, Cdo1, Cebpd, Ces1c, Cib1, Cldn3, Cldn7, Clk4,
Cltc, Cltrn, Clu, Cnppd1, Comt, Copb2, Cops4, Cox5a, Cox7b, Cp, Cpeb4, Cr1l, Crym, Csrp1, Ctbp1, Ctsd, Ctsh, Ctsl, Ctss, Cubn, Cxcl10, Cxcl11, Cxcl16, Cxcl9, Cyp2e1,
Decr1, Dnajb9, Dnpep, Dynll1, Eef1b2, Ehhadh, Eif2b4, Eif2s1, Eif4a1, Eif5, Emc10, Emc3, Ephx1, Ephx2, Eps8, Etf1, Etnk1, Fat1, Fbxw11, Fgl2, Fhl1, Fkbp5, Fmo1, Fth1, G6pc1,
Gadd45a, Gdf15, Ggh, Glul, Glyatl2, Glycam1, Gnai3, Golga7, Gpx2, Gpx3, Grpel1, Gstp1, Havcr1, Hbp1, Herpud1, Hif1a, Hmgn3, Hnrnpa1, Hnrnpf, Hprt1, Hspa5, Hspa8, Ifngr1, Ints14, Irf1,
Irf7, Itgb1, Itpa, Itprid2, Jak3, Kansl2, Kctd1, Klf6, Lamp2, Lcn2, Ldha, Ldhal1, Lgals3, Lgals3bp, Litaf, Lrpprc, Lsr, Ltbp4, Lypla2, Lyz2, Maf1, Manf, Mcl1, Mgat3, Mgp,
Mgst1, Minpp1, Mpp1, Mrpl17, Mtarc2, Myh9, Nat8f3, Ndrg1, Ndufb8, Nedd4l, Nedd8, Nherf1, Nlgn2, Nme2, Npm1, Nptn, Nsun2, Nupr1, Odc1, P4hb, Pawr, Pbld1, Pcolce, Pdia3, Pdia4,
Pfdn1, Pgam1, Pgap2, Phb2, Plac8, Plat, Plau, Plbd2, Plcg1, Plec, Pmvk, Pnpla2, Pnrc1, Polr2g, Ppp1cb, Ppp2ca, Prdx1, Prkar1a, Psma1, Psma2, Psma5, Psma6, Psmb10, Psmc1, Psmd6,
Psme1, Ptger3, Pttg1ip, Rab11a, Rab11b, Rab17, Rack1, Ranbp1, Rarres2, Rbbp6, Rbbp7, Rbis, Rbm39, Rbm8a, Rfk, RGD1561181, Rheb, Rhoc, Rhog, Rin2, Rnaset2, Rnf10, Rnf19a, Rpl10, Rpl10a,
Rpl21, Rpl23, Rpl32, Rpl39, Rps10, Rps11, Rps15, Rps17, Rps19, Rps20, Rps3a, Rps5, Rps6, Rps8, Rraga, RT1-Da, RT1-DMa, RT1-DMb, S100a16, Sdcbp, Sdhb, Sec11a, Septin2, Serp1, Serpina3n,
Serping1, Shb, Slc22a12, Slc25a3, Slc27a2, Slc2a2, Slc31a2, Slc34a2, Smad4, Smad5, Smim7, Snrpel1, Spp1, Spsb1, Srsf11, Srsf5, Stat1, Stat3, Sub1, Suclg1, Sulf2, Swi5, Tagln, Tagln2, Tes,
Tgif1, Timm23, Tmbim6, Tmed9, Tmem126a, Tmem176a, Tmem252, Tmlhe, Tnfrsf12a, Tpm4, Tpt1, Trappc6a, Trim28, Trir, Tsc22d1, Tsc22d3, Tspan12, Tspan8, Tst, Tuba1b, Txnip, Tyrobp, Uba2, Ube2b, Ugdh,
Uqcrc2, Vdac2, Vim, Vmp1, Vps29, Ywhah, Zfp36, Zfp36l1, Zfp36l2

Down-regulated or lower (291):
Aadat, Abhd14a, Abhd14b, Abhd17c, Acaa1b, Acad8, Acadm, Acat1, Acp2, Acsm2, Acss2, Acy1, Adss2, Auh, Agxt2, Aifm1, Akr1a1, Akr1b1, Akr7a3, Anapc5, Ankrd13c, Ankrd46, Anpep, Apcs, Arhgef18,
Arl1, Arl2bp, Armc1, Aspa, Atp5f1a, Atp5f1c, Atp5mc1, Atp5mc3, Atp5po, Atp6v1a, Atp6v1c2, Atrnl1, Bach1, Banf1, Bckdhb, Bkgd, Bpnt1, Bri3, Bsnd, Btbd2, Btf3, C13h1orf115, C18h18orf32, Calb1, Calml4,
Camk2n1, Casr, Cd63, Cdip1, Cdipt, Cfl1, Chd1l, Chmp5, Churc1, Cisd1, Cisd3, Clcnka, Clp1, Clpx, Clta, Cndp1, Coa5, Coprs, Cotl1, Cpt1a, Crocc, Crtap, Cryz, Csad, Cth,
Cux1-ps1, Cx3cl1, Cxcl12, Cycs, Cyp4a8, Dao, Dcun1d5, Dcxr, Ddc, Defb1, Degs1, Dek, Dgkg, Dio1, Dlat, Dmgdh, Dpp7, Dpys, Dstn, Dus1l, Dusp7, Egf, Egln1, Ehd1, Eif4g2,
Entpd4, Esd, Ethe1, Ezr, Fahd2a, Fam20c, Fbln5, Fbp1, Fbxo9, Fmo3, Fn3k, Folr1, Furin, Fxyd2, G0s2, G3bp2, Gabarap, Gal, Galnt11, Gatm, Gbe1, Gc, Gclc, Glod5, Gpm6a,
Grhpr, Grn, Gsta2, Gucy1b2, Hacl1, Hadh, Hadhb, Hand1, Hao2, Hbs1l, Hexa, Hmga2, Hmgn1, Hnmt, Hnrnpk, Hsd11b2, Hspb6, Hspe1, Igfbp3, Igfbp5, Igsf11, Immt, Inhbe, Inmt, Inpp5b,
Kank1, Kcna2, Kgd4, Khk, Kiaa1191, Kifc1, Klhdc8a, Klk1b3, Pnp, Kmo, Krt7, Lactb2, Lamp1, Laptm4b, Ldhd, LOC100125365, LOC103690178, LOC685548, LOC690109, Lrp2, Lrpap1, Macrod1, Man1c1, Map4k3, Marchf6,
Mccc1, Mecom, Mif, Mpc1, Mpst, Mrfap1, Mrpl15, Mrpl53, Mrps25, Ncbp1, Ndufa3, Ndufa5, Ndufb11, Ndufb5, Ndufb7, Ndufs7, Nid2, Nit1, Nnt, Nomo1, Nptxr, Nr1h4, Nrep, Nudt4, Nudt7,
Oplah, Osgin1, Pah, Papss1, Park7, Pcbp1, Pccb, Pck1, Pdk3, Pex13, Pfdn5, Plekha1, Pllp, Popdc2, Ppm1b, Ppp1r1a, Ppp1r1b, Prph, Prss8, Psat1, Psmd12, Psph, Ptcd3, PTHR1, Pxmp4,
Pyroxd2, Rab29, Rbp1, Rbpms2, Rdh16, RGD1564906, RGD1565889, Rida, Rnasek, Rpl6, Rpsa, Rtl8a, Rufy3, Scnm1, Sdhd, Selenop, Sephs2, Sert1, Slc13a2, Slc17a5, Slc22a18, Slc22a2, Slc25a30, Slc29a3, Slc35e3,
Slc37a4, Slc39a8, Slc45a3, Slc6a18, Slc7a12, Slc7a9, Slco1a1, Slco1a8, Smagp, Smpd1, Snx5, Sod1, Sparc, Spp2, Src, Stard7, Stmp1, Sult1c2a, Sumo3, Tff3, Tfrc, Thada, Timm21, Tm9sf1, Tmed7,
Tmem256, Tmem50b, Tnfrsf11b, Tpcn1, Tspan3, Tubb4b, Txn1, Ufsp2, UGT1A6, Umod, Uqcrh, Usp14, Vdac3, Vegfa, Wbp2, Zfand6

Set: Gentamicin-40 mg/kg in Saline-Rat-Kidney-14d
